Organism: Homo sapiens
Source: Harmonizome dataset LINCS L1000 CMAP CRISPR Knockout Consensus Signatures
Set type: gene perturbation
Association: gene-gene associations by differential expression of gene A following perturbation of gene B
Measurement: gene expression by L1000 assay

Increased expression (249):
MAP7 ADM HSPB1 TIMM22 HS2ST1 S100A8 AQP3 S100P KRT17 S100A7 TM4SF1 DNAJA3 AKR1B10 SLC38A1 KRT5 CXCL14 TFPI PERP KRT23 CXADR KRT14 S100A2 CXCL5 CLTB KRT6B
CGA SAT1 NEAT1 S100A9 PROM1 SERPINB5 SLC12A2 TRIM29 ECM1 TMEM45A TGFBI PDLIM1 GJA1 MMD CXCL8 GATM LYPD3 SPRR3 UPK1B S100A10 ERGIC2 ADGRG6 DSP GSTM3 CD59
F2RL1 TNFAIP6 RRAGD LYZ KRT10 TM4SF4 GCH1 MRPL18 DNAJC12 HOXC6 DNAJC6 SLC38A2 SPRR1B BID CLEC2B HSD17B2 TUBB2B TGFBR3 HSPA1A SERPINE2 PLIN2 CHPT1 SCRG1 LCP1 SERPINB2
SCGB2A2 SRPRB DEFA5 AKR1C3 CD36 KYNU MAGEA3 HBB UGT2B28 SLC1A1 FST ATP1B3 SLCO3A1 SLC35G2 FNDC3B APOB CNR1 ATF3 IFI27 ZNF721 GBP2 TNFRSF10B PPBP ISG20 PELI1
F3 LPIN1 FABP1 H2BC5 ID1 NPR3 DKK1 ABHD4 AKR1C1 CDKN1A ANXA1 PEG3 QPRT LIMS1 PDCD4 DHRS2 DDX21 PPA1 TFRC GNAS BTG3 TIMM17B ALDOB SST TCP1
KRT6A PSCA STOM ADAMTS1 SNCA SLC39A14 AMIGO2 SKAP2 PITX3 CFD GLDC IGFBP1 GABRP ZNF160 ARMCX3 PRDX4 IFIT3 PKP1 TXNIP RPP40 EIF5A EIF2S3 H1-2 SNAI2 CALML5
MT1X NUDT9 MAPK6 SGK1 KLF6 YIF1A ANKRD28 BAALC CRABP1 LGALS4 UCHL3 SERPINA3 HSP90AA1 VNN1 DEFA6 RBKS CNOT4 PF4 SPRR2B SPRR1A SLC27A2 MMP1 VPS35 BPHL GPRC5B
CXCL6 TUFT1 NSG1 GRB7 RAB29 DSG3 PCK1 MAP1LC3B GPX2 PDE10A CNIH4 LYVE1 MT1G MAFG TAP1 ENPEP TIMP4 OASL RAB9A PDLIM2 RAB1A FOXO4 TPD52 ATP2B1 APOA1
DNM1L SGCE HOMER1 FKBP11 REG1A LEPROT SEL1L3 ITGAV ENPP1 STX7 MT1F PLK1 PPP1R14B KCNJ15 RPS27L SH3GLB1 ELF1 EGLN3 SPINK2 MT1H PSMA7 PDE1A SLC31A2 HEY1 ATP6V1A
KCMF1 HILPDA DUSP11 MAGEA12 GMDS LRRFIP1 GTF2H2B REV3L DLX2 EIF3H TAC1 UNC45A KRT8 ETFB LXN VCAM1 EFNA1 CTSC APOD SLCO4A1 SPINK1 LGALSL SYNM ADIRF

Decreased expression (249):
FIS1, MLPH, WFDC2, NEFH, HLA-DQA1, EGR2, AZGP1, TGM2, MSMB, ITGA4, CAPG, CTSH, CYBB, SELENBP1, SFRP4, TACSTD2, ENO2, CHKB, ARID1A, EFNB2, GOLM1, PLAAT4, CD81, LEF1, ANOS1,
TNS1, TRIB2, FXYD6, COG7, HLA-DPA1, CHI3L1, ADO, ITGAM, COL9A2, MNDA, CYP4B1, RTN1, WDR7, SLIT2, LGALS3BP, NISCH, EPHX1, TADA2A, ALDH1A2, COL4A3, RARRES2, TRRAP, CDC42EP3, NR2F1, LAPTM5,
KLK2, CTNND1, CLEC4A, GPR183, PCP4, APMAP, ENTPD1, SEMA3C, CTSZ, ESR1, COL4A5, FHOD3, LTBP2, KCTD12, CCR2, EIF4G3, MUC5B, CUX2, A2M, LGR5, CDC42BPB, ZFP36L1, DPY19L1, RXRA, PARM1,
POU2AF1, ALOX5AP, AK1, PTGER4, KLK3, SULF1, RTN3, GRAMD4, AUTS2, IRS1, ACP3, COL16A1, ITGB2, CST7, NKX3-1, LAMP3, FGL2, DPYD, TARBP1, OGFOD3, LTA4H, GIMAP4, SETBP1, C7, TRIM13,
SOX11, AEBP1, FKBP9, CYP2B6, MYB, SORD, CD86, NCAPD3, ATP6V0E2, SPRY2, ARMCX2, CX3CR1, HSD17B6, RRBP1, ECHDC2, GFRA1, TM6SF1, PAGE4, TFF3, GREB1, ENC1, ZNF423, RRM1, RNASE6, GPR18,
RASGRP1, CLIP2, TENM4, KLHDC10, CDK14, CXCL13, SAMSN1, FCGR2B, HCLS1, EIF2AK2, KANK2, BCAT2, PLPP3, PSRC1, PFKM, BCL2, BTK, NUMA1, LSM5, DMXL2, CD9, ARID4A, POLR2J, IDH1, CHD7,
TTC39A, LST1, MAGED1, DDAH1, NKG7, GMPR, NELL1, BUB1B, NAGA, LTF, MYH10, FBLN1, CIZ1, MYOF, SMAD7, ZWINT, YWHAH, MCM7, CTSD, NEO1, FCER2, SMG7, SCNN1A, FLRT3, ALDH2,
DCAF16, TCEAL4, PCYOX1, HPN, HMG20B, TRMT5, GALNT6, CLEC7A, H2AX, SLAMF7, ADGRA2, RAB38, CACNA2D2, PNMA1, PDLIM7, NCAM1, PRKDC, BNC2, G0S2, DIPK1A, PTPRE, PER3, OGN, PLAUR, PTPN22,
GATAD1, TCTA, PSMF1, IGF1, FMO2, TBL1X, AKR1B1, EFEMP1, BSCL2, POLR2L, TMEM131L, TAF6, SFTPA2, TBC1D9, FCN1, HMGB2, KIF1B, NBL1, MFAP2, TM7SF2, PPP1R13B, NACC2, CETN2, LRIG1, ABCC4,
LPCAT1, PAK1IP1, SIX1, CAMK1, ZKSCAN1, TMSB15A, MICAL1, AMPD3, TMEM176B, PLEKHO1, LDB2, MDK, USP14, HDAC6, HPGD, LTB, PLN, POSTN, PAFAH1B1, CLNS1A, TIMP3, GIMAP6, ARPC1A, CPOX

Set: CASP8
caspase 8, apoptosis-related cysteine peptidase. This gene encodes a member of the cysteine-aspartic acid protease (caspase) family. Sequential activation of caspases plays a central role in the execution-phase of cell apoptosis. Caspases exist as inactive proenzymes composed of a prodomain, a large protease subunit, and a small protease subunit. Activation of caspases requires proteolytic processing at conserved internal aspartic residues to generate a heterodimeric enzyme consisting of the large and small subunits. This protein is involved in the programmed cell death induced by Fas and various apoptotic stimuli. The N-terminal FADD-like death effector domain of this protein suggests that it may interact with Fas-interacting protein FADD. This protein was detected in the insoluble fraction of the affected brain region from Huntington disease patients but not in those from normal controls, which implicated the role in neurodegenerative diseases. Many alternatively spliced transcript variants encoding different isoforms have been described, although not all variants have had their full-length sequences determined. [provided by RefSeq, Jul 2008] (NCBI Entrez Gene Database, 841)
Link: https://ncbi.nlm.nih.gov/gene/841
